Vinpocetine
Homo sapiens, Enrichr library LINCS L1000 Chem Pert Consensus Sigs

Set type: genes differentially expressed after treatment with a drug or compound
Resource: https://maayanlab.cloud/sigcom-lincs/#/Download

Up-regulated or higher (242):
YWHAB, ARHGAP15, COQ8A, KRT19, ERAP2, GCA, BPHL, CYP1A1, NMB, GTPBP8, MRPS18B, CXCL8, HACD1, LBH, TSPAN7, ELANE, COXFA4L2, PTX3, FAM171A1, REG1A, NQO1, SERPINB6, AP1S1, PHACTR4, CRIP2,
SINHCAF, IL2RG, MAD2L1, MEF2C, PPP2R3C, ATP5PD, KRT13, LMO4, CLCA4, RAD54B, PLGRKT, AP1S2, CENPE, P4HA1, ACP6, PF4, SKAP2, SELL, S100A2, SMYD2, SPC25, SERPINA3, TRH, PKIA, TSPAN1,
MS4A3, RAB25, KLRB1, CAMK2N1, SPINK5, STAR, IGBP1, IER3, SDHAF3, SNAP25, CCL20, TUBB2A, CCNE2, NETO2, CAPNS1, CTTN, ITK, EYA2, CLDN8, PI3, PDK1, LSM5, ABHD5, REXO5, TMEM14B,
FZD6, MBTPS1, PHLDA2, STC1, RNF125, PRAME, EEF1E1, RSL24D1, SATB2, PLOD2, KIF5C, OLFM4, TMSB15A, DHRS3, LGALS3, RPS5, RMND1, IGFBP2, LSM2, WFDC2, KIF23, TCEAL1, PARM1, POLR1D, CXCL2,
PLIN3, TPM4, MSRA, FOXG1, SHCBP1, IRX5, ZBTB16, IPO13, LEF1, SLC6A14, OIP5, ENO2, KIF18A, MYCL, SPRR3, RETN, CYP4B1, HS3ST1, PCOLCE2, POU4F1, PIR, DKK1, CRYL1, PPP3CB, RFC2,
RPS17, CD200, ANO10, MLF1, CCNG1, TGFA, CIAO3, RPP40, S100A9, ADD3, EMX2, MYBL1, CCNA2, AQP4, CSNK2A2, MYL12A, TGFBR3, TMOD1, EPS8, MRS2, FABP1, ARHGAP26, DIRAS3, TFF3, PLK1,
DEFA5, CASP2, KIF20A, ALDH1A3, TENT5A, SIRT5, ITGB3, CCNB1IP1, CCND1, BPI, POLR2I, DMBT1, BPIFA1, ARF6, GALNT12, PRTN3, DRC9, RELN, RPL36, DEFA6, RNH1, CRISP3, TMEM38B, POGLUT1, MDK,
TACSTD2, HSBP1, MMP12, GGH, MAP2K6, LAMP3, PDP1, PLA2G4A, TDP1, CXCL1, WIF1, ACYP2, SVIL, MAL, CDCA3, SNCA, NDRG2, B4GALT6, CDC42, IGFBP5, POLE3, PITPNC1, GPI, RBMX, GBE1,
PCYOX1L, STEAP1, AK4, NRN1, RAB32, CNN3, DYNC1I1, GINS2, LYRM4, RPL14, ADRB2, CDH2, GMDS, PACSIN3, RNF128, RRS1, RBBP4, RNASE3, ALDH5A1, NQO2, RPL35, KDM3A, SMAGP, DACH1, FABP6,
CXCL3, DEFA4, EIF2S3, AKAP12, ZNF32, CXADR, MMP8, CSTA, EXO1, CEACAM5, GYPC, CPOX, CLCA1, SDHAF1, GCFC2, BEX1, ENPP2

Down-regulated or lower (247):
ABAT, ABCC3, ABCG1, ABHD6, ACADVL, ADGRG2, AEBP1, AHNAK2, ALDH2, AMIGO2, ANOS1, ARHGEF12, ARMCX1, ASPN, ASS1, ATP2A3, ATP9A, AZGP1, BASP1, BAZ2A, BGN, BHMT2, BICC1, BST2, BTBD3,
C1QA, C1QB, C1R, C1S, C2CD5, CALML5, CCL8, CD36, CD40, CD81, CDC20, CDH11, CFB, CHI3L1, CHIC2, CHST15, CLU, COL10A1, COL14A1, COL16A1, COL3A1, COL4A3, COL5A1, COL6A1, COMP,
CP, CPS1, CPT1A, CRISPLD2, CRP, CTSK, CXCL11, CXCL13, CXCL14, DCN, DDR2, DDX3Y, DLD, DLK1, DNAJA3, DPP4, DSE, EDNRA, EIF1AY, ENPP1, EPS8L2, EXT1, FADS2, FADS3, FBLN2,
FBXO2, FGB, GABRE, GAL, GAREM1, GAS1, GBP2, GC, GOLPH3, GPX3, GRK5, GUCY1A1, HMGCS1, HNMT, HNRNPH2, HSD17B6, HSPA8, IFI27, IFI44L, IFIT1, IGF1, IGFBP4, IGSF3, IL18, INHBB,
IRS2, ISLR, KCTD9, KDM5D, KLK5, KRT23, KRT7, L1CAM, LAMB1, LAMB3, LGALS3BP, LRRC15, LUM, LY6E, LYPD3, MAF, MAGED1, MAP7, MEST, MET, MFAP2, MGLL, MMP2, MMP7, MN1,
MSN, MTCL1, MXRA5, NEFH, NID2, NNMT, NOTCH1, NOTCH2, NPC1, NPTX2, NPY1R, NR3C1, NRCAM, NXN, OAS1, OLFML1, OLFML2A, OLFML2B, OLFML3, PACSIN2, PAFAH1B1, PALLD, PAPSS2, PBX3, PDE4DIP,
PDGFRA, PDZD2, PEG10, PFKM, PIEZO2, PLAAT3, PLCXD1, PLEKHA5, PLEKHM1, PLXNB2, PLXNC1, PON3, POSTN, PPP2R1B, PRKD2, PRR5, PTGIS, PTPN13, PTPRC, PTPRD, PXDN, QPRT, RAB8A, RAPGEF2, RARRES2,
RBPMS, REC8, REEP1, RET, RFTN1, RGS2, RHOF, RIN2, RND3, RPL39L, RPS4Y1, RRBP1, RTN2, S100A14, S100P, SAMSN1, SC5D, SCG5, SCGB1D2, SCGB2A2, SCUBE2, SDC1, SDHA, SERPING1, SIDT2,
SIK1, SIK3, SLC30A1, SLC38A1, SLC43A3, SLC7A5, SMPDL3A, SNAI2, SOWAHC, SPP1, SRD5A1, SRPX, STAB1, STIP1, STK26, SUB1, SULT1C2, SYNM, TACC2, TAX1BP3, TBL1X, TCF7L2, TENT4A, TFAP2C, THBS2,
TLE4, TLR4, TM4SF4, TMEM100, TMEM176A, TMEM176B, TMPRSS3, TNFRSF10B, TNS3, TPD52, TPP1, TRIB3, TRIM29, TRPS1, TTC39A, UCP2, VAMP1, VCAM1, VNN1, WASHC4, WASL, ZBTB20
